GSE151466 1 V 2 LOSARTAN MOUSE
Mus musculus, Enrichr library RummaGEO DrugPerturbations 2025

Study: GSE151466
Set type: genes differentially expressed after treatment with a drug or compound
Resource: https://rummageo.com/

Up-regulated or higher (5):
- Ccn2 (cellular communication network factor 2)
- Lox (lysyl oxidase)
- Myh7 (myosin, heavy polypeptide 7, cardiac muscle, beta)
- Myoz3 (myozenin 3)
- Postn (periostin, osteoblast specific factor)
